Organism: Homo sapiens
Source: Harmonizome dataset LINCS L1000 CMAP Signatures of Differentially Expressed Genes for Small Molecules
Set type: small molecule perturbation
Association: gene-small molecule associations by differential expression of gene following small molecule perturbation
Measurement: gene expression by L1000 assay

Increased expression (87):
1060P11.3, ADORA2B, AKR1B1, AKR1B10, ASPH, ATF3, ATP1A1, ATP1B1, ATP1B3, BACE2, BAG3, BCAP31, BRD2, BRD4, BTG3, CA12, CCL19, CD9, CDKN1A, COASY, CSGALNACT1, CTSL, CXCL14, CXCL8, DLC1,
DUSP6, EDN3, ELK3, EMP1, F2RL1, FCGBP, FEZ2, FHL2, FOSL1, GEM, GLRX, GLS, GUCY1A1, H2AC6, H2BC12, H2BC5, HES1, HSPH1, ID3, IER3, IFRD1, IL13RA2, ISG20, ITGA6, ITPR1,
JMJD6, LAMC1, LOX, LRRFIP1, LXN, MAP1B, MMP7, MSX1, NEFL, NQO1, NTRK2, PHLDA1, PKM, PLEKHB2, PLXNA2, PMP22, PNMA1, PRNP, PRR7, RAB5C, RBM25, RCAN1, RGS4, S100A2, SERPINE1,
SFN, SLC7A11, SNAPC1, SOD2, SRC, STEAP1, TICAM1, TM4SF1, TNIP1, TOMM34, TXNRD1, VGLL4

Decreased expression (109):
ACAA2, ACOX2, AHSG, ALOX5, APOA2, APOB, ASF1B, ASS1, ATAD2, AZGP1, BASP1, BEX3, C5, CARHSP1, CBS, CCL4, CCNA2, CCND2, CD24, CDH1, CEBPA, CITED2, CLIC3, CLU, COL1A2,
COMT, CPS1, DBI, DCXR, DHCR7, DHFR, DMD, EBP, ERBB2, ERBB3, FBXO9, FXYD3, GALNT3, GAMT, GATM, GDPD5, GINS2, GJA1, GLUL, GSE1, HACD1, HAL, HMGB2, HMGCS1, HNMT,
HPX, IDH2, IDI1, IFITM1, IGFBP2, IGL, IRS2, ITIH2, KDELR3, KRCC1, LSS, MAD2L1, MAF, MCAM, MCM3, MCM5, MRPL57, MS4A3, MSRB2, MYB, NDUFA3, NEB, NIPSNAP1, NPY1R, NR2F1,
NR2F2, NREP, NTS, NUSAP1, P4HB, PCLAF, PGM1, PRDX2, PROS1, PXMP2, RPA3, RRM2, RXRA, S100A8, SCD, SEL1L3, SFRP1, SKP2, SLC27A2, SLC2A10, SULF1, TCEAL9, TM7SF2, TMEM97, TMSB15A,
TNFSF10, TNNT1, TRMT5, TST, TTN, VPS72, WNT5A, XIST, ZWINT

Gene set: BRD-U07805514_saracatinib_HEPG2_24_h_3.33_um
